LJP009 MCF7 24H-BI-2536-1.11
Homo sapiens, Enrichr library LINCS L1000 Chem Pert

Set type: genes differentially expressed after treatment with a drug or compound
Resource: https://clue.io/

Up-regulated or higher (46):
- AKR1C1 (aldo-keto reductase family 1 member C1)
- AKR1C2 (aldo-keto reductase family 1 member C2)
- ALDH3A2 (aldehyde dehydrogenase 3 family member A2)
- ALOX5AP (arachidonate 5-lipoxygenase activating protein)
- ATP6V0E2 (ATPase H+ transporting V0 subunit e2)
- BEX1 (brain expressed X-linked 1)
- C3 (complement C3)
- CAPN1 (calpain 1)
- CD24 (CD24 molecule)
- CDH1 (cadherin 1)
- CEACAM6 (CEA cell adhesion molecule 6)
- CLGN (calmegin)
- CTSZ (cathepsin Z)
- DDX21 (DExD-box helicase 21)
- EGFL6 (EGF like domain multiple 6)
- EIF4G1 (eukaryotic translation initiation factor 4 gamma 1)
- ENO2 (enolase 2)
- GLS (glutaminase)
- IER3 (immediate early response 3)
- INHBA (inhibin subunit beta A)
- ITGB5 (integrin subunit beta 5)
- KRT15 (keratin 15)
- KRT19 (keratin 19)
- KRT4 (keratin 4)
- KRT5 (keratin 5)
- LMO4 (LIM domain only 4)
- MAGED1 (MAGE family member D1)
- MEIS2 (Meis homeobox 2)
- PIK3R1 (phosphoinositide-3-kinase regulatory subunit 1)
- PRKAR2B (protein kinase cAMP-dependent type II regulatory subunit beta)
- PTGES (prostaglandin E synthase)
- QDPR (quinoid dihydropteridine reductase)
- S100A2 (S100 calcium binding protein A2)
- SCNN1A (sodium channel epithelial 1 subunit alpha)
- SDC1 (syndecan 1)
- SERPINA1 (serpin family A member 1)
- SERPINE2 (serpin family E member 2)
- SFTPD (surfactant protein D)
- SLC15A2 (solute carrier family 15 member 2)
- SYNE3 (spectrin repeat containing nuclear envelope family member 3)
- TF (transferrin)
- TMT1A (thiol methyltransferase 1A)
- TSKU (tsukushi, small leucine rich proteoglycan)
- TWIST1 (twist family bHLH transcription factor 1)
- WFDC2 (WAP four-disulfide core domain 2)
- YME1L1 (YME1 like 1 ATPase)

Down-regulated or lower (27):
RB1CC1, VIM, PLK1, KLF4, EFNA1, ANXA1, CHIC2, CDKN1C, NDRG1, NTS, WWTR1, PGLS, GOLGA8A, RGS5, TCFL5, ZFP36L1, FGF13, PSENEN, ZBTB10, KDM3A, NOTCH2NLA, AKR1B10, MAF, CRELD2, GSTM3,
ACTG2, F2RL1
